SLC22A4
Homo sapiens, Harmonizome dataset LINCS L1000 CMAP CRISPR Knockout Consensus Signatures

solute carrier family 22 (organic cation/zwitterion transporter), member 4. Polyspecific organic cation transporters in the liver, kidney, intestine, and other organs are critical for elimination of many endogenous small organic cations as well as a wide array of drugs and environmental toxins. The encoded protein is an organic cation transporter and plasma integral membrane protein containing eleven putative transmembrane domains as well as a nucleotide-binding site motif. Transport by this protein is at least partially ATP-dependent. [provided by RefSeq, Jul 2008] (NCBI Entrez Gene Database, 6583)

Link: https://ncbi.nlm.nih.gov/gene/6583
Set type: gene perturbation
Association: gene-gene associations by differential expression of gene A following perturbation of gene B
Measurement: gene expression by L1000 assay

Increased expression (250):
CD40 ZDHHC6 CDC20 CASP10 CPE GNAS PRDX2 MAMLD1 NPTX2 ATP8A1 RNASE1 ADGRF5 EEF1A2 AKR7A2 ISG15 IL13RA2 NES ARNT2 ID1 PON3 TMSB15A SLC25A14 COL4A3 NKX2-1 SNX11
LPCAT1 BST2 UGT2B17 IFI44L NFATC3 TCIM STON1 PCSK1 LMO3 CPA3 IFIT1 ORC1 FEZ1 DACH1 CHGB MAP7 NLRP2 PBX1 CCNF CSGALNACT1 FOXM1 NDNF DNMT3A PLN ACTA1
ASS1 ZBTB20 LUC7L3 TSPAN13 GIMAP6 IFI44 FRZB LAPTM4B HOPX DNAJA3 PON2 GNG11 ADAR SLC37A4 BMP2 SMARCA1 TCEAL2 PLEKHM1 CADPS2 ANOS1 GARS1 JCHAIN HPGD CLGN MX1
FHL1 DEFA5 SLC35E2B AQP1 HERC5 GLS SRSF6 ABLIM1 CADM1 EDNRA MARCHF8 FTO CPB1 CPS1 TENT5A ABCB6 DAPK1 AURKB GRIA2 EFNB2 DPYSL3 CDC42EP3 OLFM4 JADE2 CDA
KCNN2 GUSBP3 NFIB BEX3 CLC ALDH1A2 KLHL41 COQ2 LGR4 DKK2 PDLIM5 MICAL2 TK1 EPAS1 DNAJC12 HMGB1 ANO10 TUBG1 CD200 ERG INPP5A ZNF589 MXI1 ARHGEF12 BTBD3
DCAF8 IRS2 H1-0 RASIP1 FXYD6 MYO5C TNNC1 NPR3 KIF20A HYOU1 ZSCAN31 SUV39H1 CDK5RAP3 SNHG14 CKM CXCL11 TACC3 GUSB MDFIC HMBS GOT2 COQ8A PRKD2 LIMCH1 RNF144A
P4HB RPS6KA2 LGR5 MB ASF1B ANXA3 OAS3 RAPGEF2 TMEM106C KIF18B CD52 GOLGA8H CBR4 PRKCA SAMSN1 CDR2L SLC2A4RG ITPR3 LGSN ENO3 SPINT2 PSMC3 KDR USP48 HMGN2
PFKL COQ9 RNASEH2A SLC16A5 ADIRF TIE1 HGSNAT GLG1 BLTP2 CDCA4 TWIST1 FNBP1 MSLN LRRN3 TNNC2 SYNE2 NXN GTSE1 MCM5 PTBP1 CXCL9 H2AX ECHDC2 CREM SI
ENPP1 IPO9 PRUNE2 BCHE CBX1 EIF2AK2 GPC4 DTYMK MET CALCRL PPP3CA NDUFS2 PDGFC CHN1 GATD3 TENT4A CYBRD1 CSRP3 GNAO1 SFTPA2 FANCL PRKACB MYOT SNRPB AMPD1
ESR1 SUCLG2 ITGA3 CLIC5 FANCI PHACTR4 STUB1 ANXA6 CEP15 SLC2A5 MSL1 APOC3 MEOX2 TRMT5 MTHFD1 UNG MYH2 RSAD2 RFTN1 INTS3 LRIG1 UROS TNFRSF17 SFTPC FASN

Decreased expression (250):
S100A9, SERPINB2, S100A8, CSTA, SYNGR3, CA12, KRT23, TACSTD2, KRT5, GLUL, TUBB2A, CASP2, LYN, KRT14, KRT15, FABP5, LTF, LCN2, GPX2, PI3, RND3, DEFB1, ADM, NRIP3, SERPINF1,
CXCL8, AREG, CFB, THBS2, SAT1, IPO13, KRT6A, MSMB, C3, CCL20, HLA-DQA1, S100A7, CAPG, FOXD1, IL1RN, COL6A3, HSPA1A, EMP1, KRT6B, RGS4, CYP1A1, TGFA, TFF3, CAMK2N1, KRT13,
IFNGR1, H2BC5, NEU1, SPRR3, OPN3, MUC5B, LEF1, TRIM29, NMD3, SOD2, SERPINB3, GADD45A, NT5E, PRKAR2B, KLK11, PERP, PITX3, EIF5A, SGK1, CD58, HSPA2, BIK, SCD5, TCN1, PLBD1,
CD9, WFDC2, H2AC6, TM9SF3, GABRP, BTG1, VAV3, EYA2, SPRR1B, NAMPT, PLAAT4, TNFAIP3, FXYD3, S100A11, STC2, CX3CR1, HK2, IKBKE, CD74, DSP, AZIN1, OAT, CTSD, ANXA1, CYBB,
SNHG32, PRNP, ANXA2P2, RNF167, RHCG, GNA13, SNAI2, KLF4, ADAM10, YWHAH, LGALS3, RGCC, BEX1, PROM1, ADAM28, PLEKHB2, MBL2, LGALS2, PPP1R15A, AHNAK, NDRG1, PYCARD, SLC2A3, YBX3, RGS10,
RUNX1, PLAUR, PTK2B, DNAJB9, STK39, FGFR3, TPST2, TFCP2L1, OSTF1, S100P, SPRR1A, BCAS1, ELOVL2, CA2, HTRA1, BASP1, SYNE3, TSPAN1, FBLN1, TXN, HCRTR1, MYB, CFD, SOX9, AKR1C2,
TBC1D8, TSPO, TP63, BAMBI, P2RX5, SNTB1, CTSB, TBC1D9, PLPPR4, PABPC3, CARMIL1, SERPINA3, SPRR2B, FEM1C, TRIM22, PTGES, CDK7, SPINK5, TWF1, IGLL1, HDAC9, CD164, HCK, GEM, GPRC5A,
CNTN1, NEFM, GCLC, COXFA4L2, MCM2, STMN2, EIF2S3, FGF1, FTH1, LILRA4, NKX3-1, SLC25A46, MUC5AC, ABI1, CTR9, DDX11, STEAP1, PIK3C3, POLG2, SIX2, GOLT1B, ZMAT3, ANGPTL4, CLCA4, DDIT3,
KRT17, CSTB, MYOF, GLRX, SCPEP1, YPEL5, SLC9D1, NDRG2, ATG12, PMAIP1, PRRG1, ATF3, UBR5, ARPC3, PLEKHF2, AGPS, UGCG, KANK1, FCGBP, TUFT1, ITCH, SWAP70, GSR, TCTN2, OLR1,
CST7, MFSD1, CMAHP, RIN2, SSR3, RAP1B, RARRES1, CTSH, HSPA6, ACAT2, SERINC5, TP53BP2, ARHGAP26, DARS1, KIF5B, AMDHD2, ATP6V1C1, SH3YL1, CDH1, KRT16, RNH1, NPM3, S100A2, CHI3L2, CNN1
